Organism: Homo sapiens
Source: Harmonizome dataset Tahoe Therapeutics Tahoe 100M Perturbation Atlas
Set type: drug perturbation
Association: gene-drug perturbation associations by differential expression of gene following drug perturbation
Measurement: gene expression by RNA-seq

Increased expression (100):
- B3GALT1 (beta-1,3-galactosyltransferase 1)
- EFNA5 (ephrin A5)
- ENOX1 (ecto-NOX disulfide-thiol exchanger 1)
- PDE4B (phosphodiesterase 4B)
- NBEA (neurobeachin)
- SAMD4A (sterile alpha motif domain containing 4A)
- EGFR (epidermal growth factor receptor)
- CPED1 (cadherin like and PC-esterase domain containing 1)
- RHOA (ras homolog family member A)
- GBE1 (1,4-alpha-glucan branching enzyme 1)
- AGAP1 (ArfGAP with GTPase domain, ankyrin repeat and PH domain 1)
- INPP4B (inositol polyphosphate-4-phosphatase type II B)
- RHBDD1 (rhomboid domain containing 1)
- ZCCHC7 (zinc finger CCHC-type containing 7)
- CTIF (cap binding complex dependent translation initiation factor)
- SMYD3 (SET and MYND domain containing 3)
- CRIM1 (cysteine rich transmembrane BMP regulator 1)
- NPAS2 (neuronal PAS domain protein 2)
- ANK2 (ankyrin 2)
- FNIP1 (folliculin interacting protein 1)
- EEF2 (eukaryotic translation elongation factor 2)
- MAP3K14 (mitogen-activated protein kinase kinase kinase 14)
- PTEN (phosphatase and tensin homolog)
- PYGB (glycogen phosphorylase B)
- PRELID2 (PRELI domain containing 2)
- PMM2 (phosphomannomutase 2)
- LOXL3 (lysyl oxidase like 3)
- GCNT1 (glucosaminyl (N-acetyl) transferase 1)
- TTC28 (tetratricopeptide repeat domain 28)
- SEC31A (SEC31 homolog A, COPII component)
- ATM (ATM serine/threonine kinase)
- ANKRD36 (ankyrin repeat domain 36)
- PICALM (phosphatidylinositol binding clathrin assembly protein)
- PLXNA1 (plexin A1)
- PDCD4 (programmed cell death 4)
- BRWD1 (bromodomain and WD repeat domain containing 1)
- ATP11A (ATPase phospholipid transporting 11A)
- GANAB (glucosidase II alpha subunit)
- PTPRG (protein tyrosine phosphatase receptor type G)
- ACBD6 (acyl-CoA binding domain containing 6)
- HIVEP2 (HIVEP zinc finger 2)
- NEBL (nebulette)
- DENND1A (DENN domain containing 1A)
- LPP (LIM domain containing preferred translocation partner in lipoma)
- CRPPA (CDP-L-ribitol pyrophosphorylase A)
- CLIP1 (CAP-Gly domain containing linker protein 1)
- SLC2A13 (solute carrier family 2 member 13)
- HDLBP (high density lipoprotein binding protein)
- GOLGA3 (golgin A3)
- EPB41 (erythrocyte membrane protein band 4.1)
- PDXDC1 (pyridoxal dependent decarboxylase domain containing 1)
- TBC1D22A (TBC1 domain family member 22A)
- KLF3 (KLF transcription factor 3)
- GNPDA1 (glucosamine-6-phosphate deaminase 1)
- EEF1A1 (eukaryotic translation elongation factor 1 alpha 1)
- IBTK (inhibitor of Bruton tyrosine kinase)
- CACNB4 (calcium voltage-gated channel auxiliary subunit beta 4)
- PDE10A (phosphodiesterase 10A)
- ANKRD17 (ankyrin repeat domain 17)
- MTHFD1L (methylenetetrahydrofolate dehydrogenase (NADP+ dependent) 1 like)
- COX16 (cytochrome c oxidase assembly factor COX16)
- VPS13B (vacuolar protein sorting 13 homolog B)
- RFX7 (regulatory factor X7)
- GLS2 (glutaminase 2)
- TARBP1 (tRNA guanosine 2 -O-methyltransferase TARBP1)
- MBNL2 (muscleblind like splicing regulator 2)
- TBC1D9B (TBC1 domain family member 9B)
- PIAS2 (protein inhibitor of activated STAT 2)
- SBF2 (SET binding factor 2)
- TBC1D32 (TBC1 domain family member 32)
- TMEM14B (transmembrane protein 14B)
- ENO2 (enolase 2)
- ARID1A (AT-rich interaction domain 1A)
- KMT2D (lysine methyltransferase 2D)
- PPP3CA (protein phosphatase 3 catalytic subunit alpha)
- ZFYVE28 (zinc finger FYVE-type containing 28)
- ITGAV (integrin subunit alpha V)
- SPRED1 (sprouty related EVH1 domain containing 1)
- UTY (ubiquitously transcribed tetratricopeptide repeat containing, Y-linked)
- SHC1 (SHC adaptor protein 1)
- EPN2 (epsin 2)
- PATJ (PATJ crumbs cell polarity complex component)
- OSMR (oncostatin M receptor)
- GALNT1 (polypeptide N-acetylgalactosaminyltransferase 1)
- TDRD3 (tudor domain containing 3)
- FKBP10 (FKBP prolyl isomerase 10)
- ZNF652 (zinc finger protein 652)
- SMAD3 (SMAD family member 3)
- IMMP2L (inner mitochondrial membrane peptidase subunit 2)
- DNHD1 (dynein heavy chain domain 1)
- KIF5C (kinesin family member 5C)
- CLIC4 (CLIC family member 4)
- PSMF1 (proteasome inhibitor subunit 1)
- KDM4C (lysine demethylase 4C)
- GOSR1 (golgi SNAP receptor complex member 1)
- XKR6 (XK related 6)
- KRIT1 (KRIT1 ankyrin repeat containing)
- KIAA1958 (KIAA1958)
- YWHAG (tyrosine 3-monooxygenase/tryptophan 5-monooxygenase activation protein gamma)
- PIWIL1 (piwi like RNA-mediated gene silencing 1)

Decreased expression (100):
PTMA, GAPDH, HSP90B1, TPT1, EML4, NAMPT, RPS6, HSP90AA1, ERO1A, RPS8, NFAT5, NAP1L1, PKM, PDE4D, ZNF292, KMT2E, B2M, AHNAK, MKI67, HSPA5, ARID4B, ITGB1, RPS2, RPS19, RTN4,
QKI, RPL19, RPLP1, RPL26, BMP10, RPL36, ACTG1, RBM39, RPL35A, SSBP2, MKLN1, TMSB4X, ECT2, RPS25, RPL11, KDM3A, SCD, SPATS2L, RPL31, MATR3, RPL17-C18orf32, NUCKS1, RPL13A, RPS3, KIF5B,
RPL34, RPS13, ZFAND3, CCNL1, HSP90AB1, ARL4C, ADAM10, ARL6IP1, TOP2A, RPL7A, RPLP2, YWHAZ, NCKAP1, RPL23, IFI16, PNISR, RPS12, FBXO11, DYRK1A, NF1, PGK1, LOC112694756, ELOVL5, WAC, ANXA1,
ROCK1, TMSB10, RPL37A, RPL8, MAP3K2, NPM1, EZR, RPS23, RPS27A, S100A10, OSBPL8, BRD2, RPL5, SMC4, TXNRD1, WSB1, UBA6, DSTN, MAP4K5, PPP2R2A, HSPH1, CCND1, SLMAP, MYO5C, PUM1

Set: Aspirin_SNU-1
Aspirin perturbation in SNU-1 cell line (Tahoe Therapeutics)
